Set: CPC001 PC3 24H-cilnidipine-10.0
Species: Homo sapiens
Database: Enrichr library LINCS L1000 Chem Pert
Set type: genes differentially expressed after treatment with a drug or compound
Resource: https://clue.io/

Up-regulated or higher (25):
ADH5, AK2, ALG8, APEX1, ARID4B, ATXN2L, B9D2, CALCRL, CCDC144A, CCL17, CD80, CDH3, CEP72, CLN5, COPZ2, DNAH3, DUSP22, EIF3M, EPHA3, FN1, GADD45B, INTS3, ITGA7, NAXD, PSMG1

Down-regulated or lower (12):
- CCDC92 (coiled-coil domain containing 92)
- ARHGAP35 (Rho GTPase activating protein 35)
- CALML5 (calmodulin like 5)
- ACTL7A (actin like 7A)
- CISD1 (CDGSH iron sulfur domain 1)
- NCR3 (natural cytotoxicity triggering receptor 3)
- ACRV1 (acrosomal vesicle protein 1)
- URI1 (URI1 prefoldin like chaperone)
- MTMR7 (myotubularin related protein 7)
- LPGAT1 (lysophosphatidylglycerol acyltransferase 1)
- MAP2K2 (mitogen-activated protein kinase kinase 2)
- SLC19A4P (solute carrier family 19 member 4, pseudogene)
